Organism: Homo sapiens
Source: Harmonizome dataset Tahoe Therapeutics Tahoe 100M Perturbation Atlas
Set type: drug perturbation
Association: gene-drug perturbation associations by differential expression of gene following drug perturbation
Measurement: gene expression by RNA-seq

Increased expression (100):
- VMP1 (vacuole membrane protein 1)
- IGFBP5 (insulin like growth factor binding protein 5)
- GPRC5A (G protein-coupled receptor class C group 5 member A)
- PABPC1 (poly(A) binding protein cytoplasmic 1)
- HMGCS1 (3-hydroxy-3-methylglutaryl-CoA synthase 1)
- NDRG1 (N-myc downstream regulated 1)
- FTH1 (ferritin heavy chain 1)
- CEP250 (centrosomal protein 250)
- ACSS2 (acyl-CoA synthetase short chain family member 2)
- MCL1 (MCL1 apoptosis regulator, BCL2 family member)
- UBE2H (ubiquitin conjugating enzyme E2 H)
- PDLIM5 (PDZ and LIM domain 5)
- MYH9 (myosin heavy chain 9)
- LRRFIP1 (LRR binding FLII interacting protein 1)
- TSC22D2 (TSC22 domain family member 2)
- GRB7 (growth factor receptor bound protein 7)
- FBXL20 (F-box and leucine rich repeat protein 20)
- CCNL1 (cyclin L1)
- NCOA3 (nuclear receptor coactivator 3)
- SLC38A1 (solute carrier family 38 member 1)
- ELF3 (E74 like ETS transcription factor 3)
- ITCH (itchy E3 ubiquitin protein ligase)
- ZFP36L1 (ZFP36 like 1 zinc finger CCCH-type)
- SRRM2 (serine/arginine repetitive matrix 2)
- NIBAN2 (niban apoptosis regulator 2)
- SERPINA3 (serpin family A member 3)
- ANKRD12 (ankyrin repeat domain 12)
- RAB6A (RAB6A, member RAS oncogene family)
- ANKRD36C (ankyrin repeat domain 36C)
- EZR (ezrin)
- LASP1 (LIM and SH3 protein 1)
- PRRC2C (proline rich coiled-coil 2C)
- TOM1L1 (target of myb1 like 1 membrane trafficking protein)
- CTNND1 (catenin delta 1)
- TPD52 (tumor protein D52)
- ITGA2 (integrin subunit alpha 2)
- YAP1 (Yes1 associated transcriptional regulator)
- ERO1A (endoplasmic reticulum oxidoreductase 1 alpha)
- HOOK2 (hook microtubule tethering protein 2)
- VEGFA (vascular endothelial growth factor A)
- NRIP1 (nuclear receptor interacting protein 1)
- BNIP3L (BCL2 interacting protein 3 like)
- CEMIP (cell migration inducing hyaluronidase 1)
- UBC (ubiquitin C)
- KIF16B (kinesin family member 16B)
- GOLGA2 (golgin A2)
- RPS6KA3 (ribosomal protein S6 kinase A3)
- RAB22A (RAB22A, member RAS oncogene family)
- MYO9B (myosin IXB)
- GBE1 (1,4-alpha-glucan branching enzyme 1)
- PKM (pyruvate kinase M1/2)
- SETD5 (SET domain containing 5)
- SLC22A23 (solute carrier family 22 member 23)
- CDH15 (cadherin 15)
- CAB39 (calcium binding protein 39)
- B2M (beta-2-microglobulin)
- ACTN4 (actinin alpha 4)
- CCNI (cyclin I)
- ITGA3 (integrin subunit alpha 3)
- TMEM41B (transmembrane protein 41B)
- TOP6BL (TOP6B like initiator of meiotic double strand breaks)
- HNRNPA1 (heterogeneous nuclear ribonucleoprotein A1)
- UGCG (UDP-glucose ceramide glucosyltransferase)
- WASF2 (WASP family member 2)
- P4HA1 (prolyl 4-hydroxylase subunit alpha 1)
- HSP90B1 (heat shock protein 90 beta family member 1)
- CWC25 (CWC25 spliceosome associated protein)
- LRRC59 (leucine rich repeat containing 59)
- HUWE1 (HECT, UBA and WWE domain containing E3 ubiquitin protein ligase 1)
- ITGB1 (integrin subunit beta 1)
- KMT2E (lysine methyltransferase 2E (inactive))
- GSE1 (Gse1 coiled-coil protein)
- ZNF292 (zinc finger protein 292)
- SMAD3 (SMAD family member 3)
- SEC23A (SEC23 homolog A, COPII component)
- HNRNPA2B1 (heterogeneous nuclear ribonucleoprotein A2/B1)
- RABGEF1 (RAB guanine nucleotide exchange factor 1)
- ARIH1 (ariadne RBR E3 ubiquitin protein ligase 1)
- HILPDA (hypoxia inducible lipid droplet associated)
- RIOK3 (RIO kinase 3)
- WSB1 (WD repeat and SOCS box containing 1)
- MLLT6 (MLLT6, PHD finger containing)
- LCOR (ligand dependent nuclear receptor corepressor)
- PIP4K2B (phosphatidylinositol-5-phosphate 4-kinase type 2 beta)
- SBF2 (SET binding factor 2)
- CD46 (CD46 molecule)
- TMEM165 (transmembrane protein 165)
- DSPP (dentin sialophosphoprotein)
- SOD2 (superoxide dismutase 2)
- BRD4 (bromodomain containing 4)
- SEC16A (SEC16 homolog A, endoplasmic reticulum export factor)
- SERINC3 (serine incorporator 3)
- MUC6 (mucin 6, oligomeric mucus/gel-forming (gene/pseudogene))
- LPP (LIM domain containing preferred translocation partner in lipoma)
- APLP2 (amyloid beta precursor like protein 2)
- FOXO3 (forkhead box O3)
- JUN (Jun proto-oncogene, AP-1 transcription factor subunit)
- MLPH (melanophilin)
- SPTAN1 (spectrin alpha, non-erythrocytic 1)
- EGFR (epidermal growth factor receptor)

Decreased expression (100):
ACACA CATSPERB TRPS1 THSD4 CDK12 RPL19 NEDD4L RIMS2 CCND1 GMDS ASPH DNAH14 DTNA RARRES1 YWHAB IL1RAPL2 TTC6 AGAP1 PTPRK NAALADL2 PARP14 SCD DPYD PTK2 VPS13B
NIPBL ZNFX1 HS6ST2 RPL23 SP100 IFIH1 EHMT1 FAF1 STAT1 TBL1XR1 RAD21 MYL12A PLSCR1 TCN1 IFIT2 TCF12 ARF1 SPIDR FARP1 HSPA5 RABGAP1 KMT5B PMP22 SYNE2 ARHGAP26
GRHL2 ENAH EXOC4 LGALS12 HSP90AA1 PIK3R3 TENM4 MBNL2 EFNA5 COMMD10 TAS2R14 MBD4 TFRC PAWR ASCC3 DDX60L MTDH GAPDH GALNT10 TANC2 NFIA INPP4B PRH1 AHNAK RRM2
PTPRG ATP5F1B CLIP1 STAU1 ARHGAP32 MIPOL1 TENM2 SIDT1 MACROD2 ARFGEF2 STRBP BAZ1A UBAC2 ROCK2 MAGI3 BRIP1 TRIO RPS24 TUBA1B REV3L GNAS DDX17 NRG3 PPM1L WARS1

Set: Atazanavir (sulfate)_BT-474
Atazanavir (sulfate) perturbation in BT-474 cell line (Tahoe Therapeutics)
